Set: LJP006 HS578T 24H-BMS-387032-10
Species: Homo sapiens
Database: Enrichr library LINCS L1000 Chem Pert
Set type: genes differentially expressed after treatment with a drug or compound
Resource: https://clue.io/

Up-regulated or higher (180):
TFPI, CYP2J2, C7, CCL8, PLLP, MXRA7, SERPINF1, OLR1, HOXD1, TRBC1, BLNK, LTBP1, IL2RG, MAN1A1, BPHL, ASPN, NR4A2, GPNMB, PPP2R5A, LAMP3, EFEMP1, SFRP4, SLC26A2, GALNT6, ARAP2,
GUCY1B1, MXRA5, C5AR1, ERBB4, HGF, JUP, HERC5, GPC3, RARRES2, SC5D, SEPTIN6, COL4A5, FGFR3, EXPH5, CXADR, CXCL8, PLN, FZD5, FGL2, AOC3, RBP4, HLA-DPA1, F11R, GFOD1, IFIT1,
ADGRF5, ADH1B, KIF5C, GRB14, TYROBP, S100A8, FAM8A1, CFD, PID1, CAMP, HSPA2, CRABP1, RCAN2, AQP9, PRKCI, VAV3, COL4A6, CD4, SH3BGRL, HSD11B1, TF, GREM1, ALDH6A1, PCOLCE2, RNF130,
MOXD1, NR4A1, SORL1, SST, FCER1G, CD48, RRAGD, ITM2C, DSP, GPX3, NUP210, MAOA, FYB1, RPL31, SOD2, F13A1, CCL20, HRG, MFAP5, FRY, FABP4, EIF5A, LCN2, EGFL6, CILP,
PHKG2, TWIST1, FRZB, COL11A1, CD46, ROBO1, MMP9, STAP2, CD3D, ALDH1A3, RAB25, EGR1, IDS, RGL1, DYRK3, EPB41L4B, QPRT, AQP1, MMP12, CADM1, AQP3, HS2ST1, KRAS, FBLN1, PDE9A,
NIBAN1, DPT, PERP, NMU, GPM6A, ALDH5A1, CD2, IL1R1, BCL11A, DENND1B, TDO2, GNAI1, S100A9, GUCY1A1, SLC39A8, SERPINA1, PLA2G2A, LMO3, HERC6, TSPAN7, CD84, VTCN1, PLPPR4, PDE1A, IL7R,
MAPK1IP1L, PTGDS, STXBP2, ACKR3, PLBD1, TUSC3, FPR3, TMSB15A, PCK1, MARCHF6, GPRASP1, TFAP2B, IL13RA2, CH25H, AMFR, CASP8, NUAK1, ZNF331, CREB1, LST1, FOSB, CLEC7A, GNMT, IL1B, SPINT1,
CTSV, CPE, XIST, CD9, CLEC2B

Down-regulated or lower (78):
ACTA1, AKR1C3, ALCAM, ALDH1A1, ALDH3A1, APOBEC3B, ARHGAP29, ARHGEF2, ATF5, BIN1, BLVRA, BNIP3, CDC20, CLTA, CLTC, CSE1L, DNAJB1, DPYSL2, DUSP22, EIF2S2, EPS8, FOSL1, GABRP, GARS1, GRB10,
HMOX1, HOXC6, HSPA1A, HSPA8, HSPA9, IGFBP5, JAK1, KIF20A, KLC1, KLHL41, MACF1, MARCKSL1, MMP7, MSMB, MYBPC1, MYO10, NEB, OPN3, PACSIN2, PCNA, PEX11A, PHLDA1, PLIN2, POU2AF1, PRKCA,
PSMG1, PTP4A2, RAN, RASA1, RFTN1, RPS4Y1, SACS, SCAND1, SORBS2, TCN1, TFF1, TIPARP, TM4SF1, TNFRSF11B, TOP2A, TPX2, TRAM2, TRAPPC3, TXLNA, TXNRD1, TYMS, U2AF1, UBE2C, UBR4, USP22,
XBP1, YTHDF1, YWHAB
